LJP006 HEPG2 24H-torin-1-0.37
Homo sapiens, Enrichr library LINCS L1000 Chem Pert

Set type: genes differentially expressed after treatment with a drug or compound
Resource: https://clue.io/

Up-regulated or higher (55):
- ABCC1 (ATP binding cassette subfamily C member 1 (ABCC1 blood group))
- RRAGD (Ras related GTP binding D)
- GLRX (glutaredoxin)
- YWHAE (tyrosine 3-monooxygenase/tryptophan 5-monooxygenase activation protein epsilon)
- FHL1 (four and a half LIM domains 1)
- PHLDA1 (pleckstrin homology like domain family A member 1)
- COL11A1 (collagen type XI alpha 1 chain)
- SYNJ2 (synaptojanin 2)
- PRNP (prion protein (Kanno blood group))
- IL7R (interleukin 7 receptor)
- SQSTM1 (sequestosome 1)
- BBX (BBX high mobility group box domain containing)
- LEF1 (lymphoid enhancer binding factor 1)
- PPARG (peroxisome proliferator activated receptor gamma)
- LRRFIP1 (LRR binding FLII interacting protein 1)
- GPATCH8 (G-patch domain containing 8)
- PROM1 (prominin 1)
- H1-0 (H1.0 linker histone)
- NR1D2 (nuclear receptor subfamily 1 group D member 2)
- KRT81 (keratin 81)
- ITGA6 (integrin subunit alpha 6)
- S100P (S100 calcium binding protein P)
- SERPINB1 (serpin family B member 1)
- CXADR (CXADR cell adhesion molecule)
- EMP1 (epithelial membrane protein 1)
- NPC1 (NPC intracellular cholesterol transporter 1)
- CST1 (cystatin SN)
- TGFBR2 (transforming growth factor beta receptor 2)
- FHL2 (four and a half LIM domains 2)
- LPL (lipoprotein lipase)
- IGF1R (insulin like growth factor 1 receptor)
- CCN2 (cellular communication network factor 2)
- BTG3 (BTG anti-proliferation factor 3)
- FUT8 (fucosyltransferase 8)
- IGFBP1 (insulin like growth factor binding protein 1)
- TM4SF1 (transmembrane 4 L six family member 1)
- GPX3 (glutathione peroxidase 3)
- VSIG4 (V-set and immunoglobulin domain containing 4)
- LCN2 (lipocalin 2)
- SMAD3 (SMAD family member 3)
- COMP (cartilage oligomeric matrix protein)
- DAB2 (DAB adaptor protein 2)
- ATF3 (activating transcription factor 3)
- MAFF (MAF bZIP transcription factor F)
- DUSP10 (dual specificity phosphatase 10)
- TXNIP (thioredoxin interacting protein)
- EPCAM (epithelial cell adhesion molecule)
- NPIPB3 (nuclear pore complex interacting protein family member B3)
- RGS5 (regulator of G protein signaling 5)
- SOX9 (SRY-box transcription factor 9)
- ITGB5 (integrin subunit beta 5)
- P4HTM (prolyl 4-hydroxylase, transmembrane)
- CD9 (CD9 molecule)
- COL9A3 (collagen type IX alpha 3 chain)
- TPM1 (tropomyosin 1)

Down-regulated or lower (47):
- COL1A2 (collagen type I alpha 2 chain)
- CA2 (carbonic anhydrase 2)
- DDIT4 (DNA damage inducible transcript 4)
- SHB (SH2 domain containing adaptor protein B)
- PPP1R3C (protein phosphatase 1 regulatory subunit 3C)
- PSMB8 (proteasome 20S subunit beta 8)
- CENPU (centromere protein U)
- PTX3 (pentraxin 3)
- H2AX (H2A.X variant histone)
- RRM2 (ribonucleotide reductase regulatory subunit M2)
- MSMO1 (methylsterol monooxygenase 1)
- LTF (lactotransferrin)
- AKR7A2 (aldo-keto reductase family 7 member A2)
- P3H2 (prolyl 3-hydroxylase 2)
- PI3 (peptidase inhibitor 3)
- CCNA2 (cyclin A2)
- HAT1 (histone acetyltransferase 1)
- HMGB2 (high mobility group box 2)
- BIRC5 (baculoviral IAP repeat containing 5)
- CA12 (carbonic anhydrase 12)
- HMGCS1 (3-hydroxy-3-methylglutaryl-CoA synthase 1)
- CYB5A (cytochrome b5 type A)
- NPRL2 (NPR2 like, GATOR1 complex subunit)
- COL3A1 (collagen type III alpha 1 chain)
- IMPA2 (inositol monophosphatase 2)
- NUSAP1 (nucleolar and spindle associated protein 1)
- STC2 (stanniocalcin 2)
- HLA-DQA1 (major histocompatibility complex, class II, DQ alpha 1)
- WNT5A (Wnt family member 5A)
- PON2 (paraoxonase 2)
- CXCL12 (C-X-C motif chemokine ligand 12)
- CDC20 (cell division cycle 20)
- DHRS2 (dehydrogenase/reductase 2)
- TSPAN7 (tetraspanin 7)
- ADI1 (acireductone dioxygenase 1)
- PRKCB (protein kinase C beta)
- TMEM47 (transmembrane protein 47)
- SLC4A4 (solute carrier family 4 member 4)
- NETO2 (neuropilin and tolloid like 2)
- DHCR24 (24-dehydrocholesterol reductase)
- SKP2 (S-phase kinase associated protein 2)
- IDI1 (isopentenyl-diphosphate delta isomerase 1)
- MREG (melanoregulin)
- HMOX1 (heme oxygenase 1)
- TUBB2A (tubulin beta 2A class IIa)
- ABL1 (ABL proto-oncogene 1, non-receptor tyrosine kinase)
- MCAM (melanoma cell adhesion molecule)
